Organism: Homo sapiens
Source: Harmonizome dataset LINCS L1000 CMAP Signatures of Differentially Expressed Genes for Small Molecules
Set type: small molecule perturbation
Association: gene-small molecule associations by differential expression of gene following small molecule perturbation
Measurement: gene expression by L1000 assay

Increased expression (56):
PAPSS2 SCD TMEM97 HMGCS1 CLIC4 MN1 RAB11FIP1 S100A9 SCARB2 TCF7L2 DAB2 RIN2 PXMP2 KLF6 MAP7 DHCR24 LDLR SC5D DAPK1 EZR TXN DSE GLUL CDH11 PSAP
1060P11.3 CRIM1 CYP51A1 HMGCR TYMP SQSTM1 CAPN2 TOX3 CD52 ADAM9 IGHM MSMO1 IGKV4-1 FDFT1 SLC7A11 FADS1 PCK1 C6orf62 CXCR4 PDGFRL FDPS SLC1A1 TSC22D3 MAFF MAPKAPK5
ANPEP FADS2 THBS1 IGKV1-5 ISG15 ACAT2

Decreased expression (29):
CP TNC IGFBP5 TACSTD2 KYNU ID1 SEPTIN9 ALDH1A2 GPX3 GPM6B KRT5 CADM1 NT5DC2 MRPS2 KRT10 MMP7 WFDC2 STX1A CAST RNF167 LMO4 SORD TSPYL5 PTN BACE2
MGP TGFBI NDRG2 RAD23B

Set: BRD-A06276885_N-Benzylnaltrindole hydrochloride_HEPG2_6.0_h_10.0_um
